Organism: Homo sapiens
Source: Enrichr library RNAseq Automatic GEO Signatures Human
Set type: genes differentially expressed between conditions of a GEO RNA-seq study

Up-regulated or higher (250):
ABCC12 ABHD4 ABTB1 ACSM3 ALCAM ALDH3A2 ALPP ALS2CL AMOTL1 ANKRD1 ANXA2 ARHGEF37 ARSD ATG13 ATP13A2 ATP6V1D B4GALNT3 BASP1 BCAS1 BDH2 BKGD BLNK BMF BPIFB1 BTG1
C1orf116 C6orf89 CAB39L CALCOCO1 CALHM2 CASTOR3P CAV1 CCDC85A CCNDBP1 CD44 CD47 CD55 CD59 CDC42EP3 CDK6 CELF6 CFAP70 CHURC1 CLK4 CLU CNPPD1 COL28A1 CRYM CST1 CST2
CST4 CTSF CTSL CYB5R1 CYBRD1 CYP1A1 CYP2S1 CYP4B1 CYP4F3 CYP4F8 DCAF11 DCDC2 DCX DEPP1 DEPTOR DHRS2 DIO1 DNAJC12 DRAM1 ENTREP1 EPB41L1 EPHA4 FAM110B FBXL20 FGD3
FOXO4 FRMD3 FSTL4 FURIN GABARAPL1 GFRA1 GLMP GLUL GOLPH3L GPAT4 GPC5 GPRC5A GSTK1 GTF2IP1 GTF2IP4 GTF2IRD2B H2AC6 H2BC21 HCAR1 HDAC5 HECA HEXA HGSNAT HMGCS2 HPS1
HSD17B11 HSPB8 ID2 ID3 ID4 IGFBP3 ING4 INPP5K INSR IRF6 IRS2 ISCA1 JAG1 JUP KCNJ13 KIAA0513 KIF5C KLF5 KLHDC2 KLK11 KLK5 KRT13 KRT15 LAPTM4A LGALS3
LGALS8 LIPH LITAF LOXL4 LRATD1 LRP10 MAP1B MAP1LC3B MATN2 MBNL2 MECOM MIMS2 MTERF4 MTURN MXI1 N4BP2L1 NAALADL2 NATD1 NECAP2 NFKBIA NOS3 NPAS2 NPY1R NUFIP2 NXNL2
NXPH3 OPHN1 OPTN PAPLN PATJ PCMTD2 PDK2 PERP PGBD5 PGM5 PIEZO2 PIK3C3 PIK3IP1 PINK1 PLCD3 PLXNA4 PNRC1 PPP1R15A PPT1 PRSS23 PSG4 PTPN21 PTPRU PWWP3B PZP2P
QSOX1 RAI2 RALBP1 RASGRP1 RASL11A REEP1 REEP5 REXO2 RIN2 RORC RP11-64B16.2 RTN3 SAMD4A SAT1 SCNN1G SDC2 SDC4 SDR16C5 SELENOP SEPSECS SERPINA3 SFXN3 SHISA2 SIDT2 SKIL
SLC24A3 SMAD9 SNX33 SOCS2 SPECC1 SPOP SPTB SPTSSB STC2 STK38 STOM STON1 SYNDIG1 SYNPO TACC1 TACSTD2 TCN1 THSD4 TINCR TMBIM1 TMEM50A TMEM59 TMEM86A TMPRSS3 TNFSF10
TNFSF15 TOM1L2 TP53INP1 TPPP TRAK2 TRIM13 TRIM29 TSC1 TSC22D3 TSPAN5 TTC39C TUBA1A TWIST1 UBE2B VAT1 VIM WIPI2 WWTR1 YPEL3 YPEL5 ZBTB44 ZFP36L2 ZFYVE1 ZNF185 ZNF552

Down-regulated or lower (250):
ABCC3, ABCC4, ACAT2, ADCY3, AHRR, ANKS6, ANP32E, APLP1, APOBEC3B, ARHGAP11A, ARHGAP11B, ARHGEF19, ASB9, ASF1B, ASS1, AURKA, AURKB, BLM, BMP7, BRCA1, BRI3BP, C2CD4A, C5orf34, CAMK2D, CARD10,
CBS, CBX5, CCNA2, CCNB1, CCNB2, CCNF, CDC20, CDC25A, CDC45, CDC6, CDCA2, CDCA3, CDCA4, CDCA7L, CDK1, CDKN3, CENPA, CENPH, CENPK, CENPN, CENPO, CENPU, CEP55, CEP57L1, CEP72,
CHAF1A, CHAF1B, CIT, CLPB, CNTNAP2, COCH, COL1A1, CPAP, CRABP2, CRAT, CRISPLD2, CTPS1, CYC1, DCPS, DDIAS, DEPDC1, DEPDC1B, DHTKD1, DIAPH3, DLGAP5, DPYSL5, DTX4, DUSP4, E2F2, EME1,
EXO1, EZH2, FADS1, FADS2, FANCA, FANCD2, FANCG, FANCI, FBLN1, FHOD1, FOXM1, FOXRED1, FSCN1, GALE, GALNT12, GDF11, GINS1, GLIS2, GNPNAT1, GPC2, GPCPD1, GPSM2, GREP1, GTSE1, GUCY1A2,
HASPIN, HELLS, HJURP, HMGA1, HSPD1, IDH2, IFRD1, ILF3, KIF11, KIF18B, KIF2C, KIF4A, KNSTRN, KPNA2, KPNB1, KREMEN2, LAD1, LBR, LDHB, LIG1, LMNB2, LRP8, LRRC20, LZTS1, MAB21L4,
MACROH2A2, MAD2L1, MAZ, MCM10, MCM5, MCM7, MDC1, MEX3A, MKI67, MNX1, MOCOS, MTHFD1L, MUC5B, MYBL2, MYO19, NCAPG, NDC80, NEIL3, NEK6, NIPSNAP1, NOP2, NREP, NSD2, NT5DC2, NUAK2,
OAS3, ODC1, ODF2, OIP5, PADI2, PBK, PCK2, PCNA, PDCD6, PDSS1, PFKP, PGAM5, PIK3R3, PIMREG, PKN3, PLCG1, PLK1, PNP, POC1A, POLE2, POLQ, POP1, PRIM1, PRR11, PSAT1,
PTBP1, PVR, PYCR1, R3HDM1, RAD18, RAD51, RAD54L, RASSF3, RBM38, RCOR2, RDX, RELT, RFC5, RIPOR3, RRM1, RRM2, RUMY2, RUMY4, SAPCD2, SBK1, SCD, SCML2, SDHA, SDK2, SEPTIN3,
SFXN1, SGO1, SH3BP1, SHCBP1, SHMT1, SKA2, SKA3, SLC16A14, SLC16A9, SLC1A4, SLC29A2, SORD, SPAG5, SPDL1, SRCIN1, ST3GAL1, ST3GAL4, TACC3, TCF19, TCF3, TEAD2, TFAP2A, TGFB3, TICRR, TJP3,
TK1, TMEM38B, TMEM97, TONSL, TOX3, TPX2, TRAP1, TRIP13, TROAP, TTLL4, TUBA1B, TUBA1C, TUBB, TYMS, UBE2C, UHRF1, USP18, VASH2, WDR62, XRCC2, YBX2, ZGRF1, ZNF257, ZNF695, ZWINT

Gene list: Biosimilarity Trastuzumab Monoclonal Therapeutics GSE158969 2
Study: GSE158969
